Set: CPC017 HEPG2 6H-angiogenesis inhibitor-10.0
Species: Homo sapiens
Database: Enrichr library LINCS L1000 Chem Pert
Set type: genes differentially expressed after treatment with a drug or compound
Resource: https://clue.io/

Up-regulated or higher (49):
ACSL5, ADH5, APOO, AQP1, ARC, ASRGL1, BAHCC1, CAPG, CARMIL1, CDH3, CLEC11A, CLINT1, COL8A2, COX5A, CYP51A1, DEGS1, DSG2, DTNA, DTNB, ENDOU, ERG, H4C6, HSPG2, HTR5A, HUS1,
HYAL4, INF2, JPT2, KAT8, KCND3, L1CAM, LRP10, MAIP1, MTCL1, MVB12B, OGT, PGGT1B, PMS2P5, PPARG, PREPL, PRPF18, RBM15B, SLC14A2, SLC5A6, SMPD1, TALDO1, TANC2, WSB1, ZNF329

Down-regulated or lower (44):
NIBAN1, DRD1, ZNF91, ATP6V0E1, BHMT2, APLNR, CHIC2, FPGS, CLPP, ZNF862, ABCC8, CD93, DAXX, ZNF83, AP3S2, MELK, STAT5B, ICAM3, OXA1L, ADAMTS8, IL1B, CALCRL, ARHGAP25, AMOT, FOXJ3,
TOP2A, BLK, ASB1, KIAA0753, GRM4, CENPA, SHB, ZNF821, ABCC6, NTRK2, LHX1, PCDH1, PPP2R3C, AGFG2, EIF3A, DPYSL4, DPYD, NPHS1, CCDC25
